Silenced gene: ZNF704
Species: Homo sapiens
Database: CM4AI KOLF21J CRISPRi Gene Perturbation Atlas, Harmonizome

Up-regulated genes (261):
ABTB1, ACKR5, ACOD1, ACRBP, ADAM20, ADAMTSL5, ADGRF1, ALOXE3, ANKLE1, AQP11, ASB12, ASB15, ASB8, ASF1B, ASTL, ATAD3B, BCAP29, BCL2L1, BCL2L15, BHLHE40, BLNK, BMP5, BPIFB2, BRSK2, BTNL9,
C11orf42, C12orf56, C7, C8G, CAMK2B, CAPN3, CAPSL, CATSPERZ, CCL25, CCN3, CD19, CD53, CD8A, CDHR5, CDK5RAP1, CDSN, CES4A, CFAP157, CFAP65, CHCHD4, CHI3L2, CHST5, CHTF8, CLEC5A, COPZ2,
CPN2, CRHBP, CRYBA1, CSAG3, CSNK2B, DEPP1, DKK1, DLX2, DNAAF6, DNAJB13, DUSP8, EIF2A, ELP5, EMX2, EPO, ERICH3, ERMN, FAM181B, FAM220A, FBXL8, FCMR, FER1L6, FGF21, FITM1, FOXL1,
FSD1, GABPA, GAS2L2, GC, GDF9, GGTA1, GINS1, GJB2, GLRA3, GNAT1, GNGT2, GP2, GPR149, GPR22, GPR52, GPRC6A, GSC, GSTCD, GSTT2B, H1-6, H2AP, HEXA, HHATL, HIGD1C, HIGD2B,
HK3, HSPB9, HTR3E, HTRA4, IGSF1, IL17REL, INAFM1, INHA, IQCF1, IRF5, ITGA1, ITGAL, ITGB2, KAZALD1, KCNC2, KCNJ1, KCNK15, KIF16B, KLK14, KLK5, KRT18, KRTAP5-5, KYNU, L3HYPDH, LCN12,
LCN15, LGR6, LIME1, LIPA, LOC124906010, LY96, MAGEA2, MAGED4, MAP3K19, MED9, METTL13, MIGA2, MN1, MORN1, MS4A4E, MUC17, MYOM2, NAA11, NAT16, NDFIP1, NLRP12, NMRK2, NOTCH1, NPHP4, NPIPA7,
NPIPB13, NUPR1, NYAP1, OAS1, OR52E4, OR56A5, OR5AC2, OR5B12, OSBPL2, OVOL3, P2RY8, PAGE4, PAX3, PAX7, PCARE, PCDHGB3, PDCD1, PDILT, PDZRN4, PGC, PKD2L1, PKP1, POTEF, PPIB, PPP2R2D,
PRG2, PSTPIP1, PSTPIP2, PTCRA, QRFP, RAG2, RANBP10, RBBP6, RBM27, REM1, RGR, RGS11, RGSL1, RMDN3, RS1, RSPO3, SAA2, SAMD11, SCGN, SEL1L2, SELENOT, SEPTIN14, SH3TC2, SHE, SLC16A11,
SLC22A13, SLC22A16, SLC2A7, SLC35F3, SLC36A2, SLC49A4, SLC6A13, SLC71A1, SLC9C2, SMPD1, SMPD3, SMU1, SNAPC3, SOWAHB, SPDYE3, SPDYE6, SPEGNB, SPMIP11, SRL, SSTR5, STPG3, SULT2A1, SUPT20HL1, SYNE3, SYT15,
TAAR1, TAS2R13, TBC1D10C, TBC1D21, TBPL2, TBX20, TEDC1, TEX19, TF, TFAP2A, TLE7, TMEM14B, TMEM176B, TMEM44, TMPRSS4, TOP3A, TPPP, TREM2, TRIM50, TRIM74, TSPAN31, TTC36, TUBA3D, WBP1, WDFY4,
WDR87, WFDC13, WNT9B, WSB1, ZBED6, ZBTB14, ZC2HC1B, ZFP92, ZNF350, ZNF397, ZNF556
